Organism: Homo sapiens
Source: Harmonizome dataset Carcinogenome Chemical Perturbation Carcinogenicity Signatures
Set type: small molecule perturbation
Association: gene-small molecule perturbation associations by differential expression of gene following small molecule perturbation
Measurement: gene expression by L1000 assay

Increased expression (28):
ADRB2 NUDT9 CHMP6 LOC122526780 PPARG SSBP2 CXCR4 INPP4B GPER1 EGF PRR15L GARRE1 BPHL GPATCH8 JADE2 CYCS BACE2 ZNF589 SMAD3 LPAR2 PSMB8 HEBP1 TXNL4B RNPS1 POLE2
CENPU DTL CYFIP2

Decreased expression (25):
- OXA1L (OXA1L mitochondrial inner membrane insertase)
- YTHDF1 (YTH N6-methyladenosine RNA binding protein F1)
- HSD17B11 (hydroxysteroid 17-beta dehydrogenase 11)
- SLC35F2 (solute carrier family 35 member F2)
- ALDH1A1 (aldehyde dehydrogenase 1 family member A1)
- VAT1 (vesicle amine transport 1)
- HERPUD1 (homocysteine inducible ER protein with ubiquitin like domain 1)
- ATP6V1D (ATPase H+ transporting V1 subunit D)
- ZW10 (zw10 kinetochore protein)
- GET1 (guided entry of tail-anchored proteins factor 1)
- RBM34 (RNA binding motif protein 34)
- FASTKD5 (FASTK mitochondrial RNA regulator 5)
- MACF1 (microtubule actin crosslinking factor 1)
- PSMB10 (proteasome 20S subunit beta 10)
- CCDC70 (coiled-coil domain containing 70)
- HAND1 (heart and neural crest derivatives expressed 1)
- RNF167 (ring finger protein 167)
- AKR1C4 (aldo-keto reductase family 1 member C4)
- ABCF1 (ATP binding cassette subfamily F member 1)
- GMEB2 (glucocorticoid modulatory element binding protein 2)
- VPS33A (VPS33A core subunit of CORVET and HOPS complexes)
- CFHR3 (complement factor H related 3)
- CTSS (cathepsin S)
- C8A (complement C8 alpha chain)
- M6PR (mannose-6-phosphate receptor, cation dependent)

Gene list: CRCGN008_HEPG2_24H:M18
2-(chloromethyl)pyridine.hcl 1.23 um perturbation at 24 h in HEPG2 (Carcinogenome)
